MECP2 KO MOUSE GSE8720 CREEDSID GENE 2418
Mus musculus, Enrichr library TF Perturbations Followed by Expression

Study: GSE8720
Set type: genes differentially expressed after knockdown, knockout, mutation or overexpression of the named gene
Resource: http://www.ncbi.nlm.nih.gov/geo/

Up-regulated or higher (239):
Abcc4, Abtb2, Abtb3, Actn2, Adgrl2, Adora1, Aff1, Aldob, Alk, Apba2, Apoe, Appl2, Arap2, Arhgap22, Arhgap36, Arhgap42, Asl, Atp10d, Atp1a2, B2m, Bcl6, Bmper, Bub1b, Camk1d, Capns2,
Carmil1, Cavin2, Cblb, Cbln1, Cd9, Cdh4, Cds1, Cebpa, Cemip2, Chd7, Chic2, Cks2, Clic4, Clstn2, Cnn3, Cnpy1, Cntn4, Cntnap4, Col18a1, Col4a1, Col4a2, Cpne3, Creb3l2, Crh, Csgalnact1,
Ctso, Cttnbp2, Dab1, Ddb2, Dhx35, Dlgap2, Doc2b, Dock11, Dram1, Dusp16, Edn3, Elmo3, Elmod1, Epha4, Ephb1, F2r, Fam117a, Fam163a, Fam167a, Fam53b, Fam81a, Fbxo32, Fgf12, Fibcd1, Flrt1,
Foxo3, Frmd6, Ftx, Gab1, Gadd45a, Gal, Gja1, Glul, Gna14, Gng11, Gpc6, Gpr101, Gprc5b, Greb1l, Gria1, Gsg1l, Gsn, Hecw2, Hivep1, Hmgn3, Hs3st6, Ifit1, Inpp4b, Inpp5a, Irx3,
Kcna5, Kcnh1, Kcnj10, Kcnj12, Kcnk2, Kcnmb2, Kdm3a, Khdrbs3, Klf15, Lbr, Ldb2, Ldlrad3, Lhfpl6, Lrig1, Lrrc20, Lrrc36, Lrrc75a, Lrrn3, Lypd6, Lypd6b, Man1c1, Mcub, Mef2c, Mei1, Mgat5,
Mreg, Mtmr12, Myo16, Napepld, Neurod1, Niban2, Nr3c2, Nrp1, Nrp2, Nt5dc1, Nt5dc2, Ntm, Ntsr1, Nxn, Ociad2, Opcml, Pald1, Pam, Parp12, Parp4, Pcsk1n, Pdcd4, Pdcd5, Pde8a, Ggt1,
Plcl2, Plekhg4, Plpp3, Rbp4, Polr2k, Pon2, Ppm1e, Ppp2r5a, Prelid3a, Prex1, Mbp, Prkd1, Ptgr3, Ptpn3, Ptprg, Pmp22, Ramp1, Ranbp17, Rasl11b, Rassf3, Rassf8, Rbak, Rbms3, Reck, Rell1,
Reln, Rerg, Rfx5, Rgcc, Rmnd5a, Rpl39l, Rps6ka5, Rtn4rl1, Scgn, Selenop, Shisa9, Sipa1l1, Sipa1l2, Slc12a7, Slc25a18, Slc30a10, Slc7a8, Slc8b1, Slit1, Slit3, Sntg2, Sorcs2, Sparc, Spata13, Spcs3,
Specc1, Spsb1, Spsb4, Ssbp2, St8sia2, St8sia6, Steap2, Stk24, Susd4, Sv2b, Syt2, Syt9, Tafa2, Tcerg1l, Tenm3, Tenm4, Tent5a, Tgfb3, Tgfbr3, Timp3, Tmbim1, Tmtc2, Tnni1, Tnr, Tns2,
Tox3, Traf2, Tril, Tshz1, Txndc16, Uncx, Usp2, Usp6nl, Vav3, Vipr2, Wipi1, Wscd2, Zdhhc23, Zfhx3

Down-regulated or lower (246):
Loricrin, Abracl, Ackr3, Adamts1, Adcyap1, Adgre1, Agrp, Ak8, Aldh1a1, Alg13, Ar, Arhgdig, Arhgef15, Arrb2, Best1, Bfsp2, Bmp2, Bpifb1, Btla, C1qtnf3, Hpca, Cadm4, Calcr, Calhm5, Cbln2,
Ccdc177, Cd164l2, Cd24a, Cd99l2, Cdh7, Cdhr1, Cdkn1a, Cdo1, Cela2a, Cgref1, Chd3, CKMT1A, Cntln, Col17a1, Coro1a, Cox7a1, Cpne9, Cpxm1, Crb1, Crispld1, Csrp3, Cyb5r1, Dach2, Dgkq, Doc2a,
Dppa2, Dpysl3, Ebf4, Ecel1, Efcab12, Efna3, Efnb3, Ehbp1l1, Ephx2, Ern2, F13a1, Fam131b, Fam47e, Fam89a, Fgf11, Fhit, Folr1, Fxyd5, Fxyd7, Gab3, Gabrg1, Gap43, Gas2l3, Gast, Gatm,
Gdpd2, Ghrh, Glra2, Gls2, Gltp, Gnb1l, Golm2, Gpr162, Gpx2, Gpx3, Grhl1, Gria3, Gstk1, Gstt2, Guca1a, H1f2, H2ac25, H2bc4, Hapln4, Hmgcr, Hsd17b10, Hspb1, Hsph1, Id2, Ier3,
Ifitm10, Irs1, Islr2, Itga7, Itm2a, Itpr1, Itpripl2, Kcnk4, Kcnk6, KIF4A, Klf4, Klhl1, Klhl4, Kntc1, Krt19, Krt7, Krtap17-1, Lgals7, Macrod1, Mal2, Maoa, Marcks, Marcksl1, Mcf2, Mctp1,
Mdh1b, Megf10, Mettl5, Mki67, Mmp17, Mymk, Neurog2, Nfkbie, Nnmt, Npas4, Npr3, Nrbp2, Nrep, Nudt12, Nudt17, Ooep, Pafah1b3, Pappa2, Paqr4, Parm1, Parp16, Pcdh19, Pcdh8, Pcsk1, Pgam2,
Pgm2l1, Pip5kl1, Pirt, Pkib, Pla2g3, Pla2g4d, Pla2g7, Plcd3, Pld2, Plin5, Plod1, Ccn3, Ppa2, Ppargc1a, Ppm1j, Ppp1r14c, Ppp1r1a, Prr18, Psat1, Ptger4, Ptgr1, Ptgs2, Rab26, Rab29, Rab34,
Rasl10a, Rbfox3, Rdh12, Rdh5, Recql4, Rflna, Rimbp3, Rnase6, Rnaseh2c, Rprml, Rras, Rsph4a, S100a11, S1pr3, S1pr5, Sema4a, Shisa3, Sidt1, Slc10a3, Slc18b1, Slc27a3, Slc39a12, Slc46a1, Slc5a5, Slc6a15,
Slc6a7, Slc7a3, Slco1c1, Slco4c1, Slitrk5, Snhg3, Socs2, Spag4, Spag6, Spdef, Spink8, Sprn, Sqor, Srpk3, Stat6, Stbd1, Sult2b1, Syce1, Sytl2, Tacr3, Tafa3, Tbl1x, Thbs4, Tm4sf5, Tmem119,
Tmem121, Tmem141, Tmem170, Tmem35a, Tmem40, Tmtc4, Tnfrsf12a, Traf3ip2, Trip6, Tspan4, Tspo, Tusc1, Unc119, Vamp8, Vstm2a, Vwc2l, Wls, Wnk4, Wnt2, Ydjc, Zdhhc22
